CPC006 HT29 24H-pik-90-10.0
Homo sapiens, Enrichr library LINCS L1000 Chem Pert

Set type: genes differentially expressed after treatment with a drug or compound
Resource: https://clue.io/

Up-regulated or higher (132):
NRSN2, IDUA, PCLAF, HLA-F-AS1, NAV2, ZWINT, ATXN2L, RTN3, MARS1, CAV2, ZWILCH, CCNA2, CDC14A, GNAI2, NOP14-AS1, NRIP3, ZNF492, ARMC6, ALDH1L1, DHX38, CAPN10, ZNF148, BRD3OS, ALG12, NRTN,
IL22RA1, CLIP1, MAPKBP1, PTPRO, FEV, DUSP22, CEP76, ID4, NCAPD2, PPP1R16B, CDC5L, IFT81, ENTPD4, CXCR5, CHAC1, CALD1, PROS1, TBC1D1, NRG1, AGER, GRM1, NPHP4, CNOT1, TAF6, EPRS1,
EIF1AX, CRY2, ALDH4A1, KCND2, CARD8, SMARCA4, PROM1, CEP72, KLHL20, NPAS1, DYRK2, PRAMEF11, HNF4A, TM9SF1, FZD9, HSPA1L, IFNGR1, APOE, CTSL, TSKU, ABR, EBP, NR4A3, COMMD4, ACSL1,
H2BC8, FUBP1, EXD3, TCF21, ARHGAP26, AKAP5, MAP4K1, DCAF11, SUB1, MRPL24, ETV2, NUDT7, CLEC11A, DGCR6L, TANC2, NPR2, ITPR1, NPAS2, CAPN9, CFAP68, DST, ITGB5, TCTA, FLT1, TNFRSF11B,
MLEC, EFCAB11, DPF2, KCTD7, SND1-IT1, FERMT2, DTX2, ALDOA, DPT, NEU2, PTGDR, CACNB2, PPFIBP2, DNAJC6, BICD1, PTPN12, EPAS1, MAPRE3, CLDND1, ZBTB24, SYNRG, FLNA, CNPPD1, HEXB, IFNW1,
PPIA, JMJD7, GCLC, AP2B1, GRIN1, CD4, CLEC1B

Down-regulated or lower (114):
- ARFIP1 (ARF interacting protein 1)
- ESR1 (estrogen receptor 1)
- CILP (cartilage intermediate layer protein)
- DDR1 (discoidin domain receptor tyrosine kinase 1)
- CIZ1 (CDKN1A interacting zinc finger protein 1)
- ARMCX6 (armadillo repeat containing X-linked 6)
- AURKA (aurora kinase A)
- DAXX (death domain associated protein)
- CD86 (CD86 molecule)
- CETP (cholesteryl ester transfer protein)
- SLC37A4 (solute carrier family 37 member 4)
- FBXO9 (F-box protein 9)
- FUBP1 (far upstream element binding protein 1)
- CEP97 (centrosomal protein 97)
- GPX7 (glutathione peroxidase 7)
- AMZ2 (archaelysin family metallopeptidase 2)
- COL5A1 (collagen type V alpha 1 chain)
- CDH18 (cadherin 18)
- STAT5B (signal transducer and activator of transcription 5B)
- AQP1 (aquaporin 1 (Colton blood group))
- HAMP (hepcidin antimicrobial peptide)
- IGFBP2 (insulin like growth factor binding protein 2)
- GRID2 (glutamate ionotropic receptor delta type subunit 2)
- ANK3 (ankyrin 3)
- ARF1 (ARF GTPase 1)
- DCUN1D4 (defective in cullin neddylation 1 domain containing 4)
- ALOX15B (arachidonate 15-lipoxygenase type B)
- GGTLC2 (gamma-glutamyltransferase light chain 2)
- SH3BP5 (SH3 domain binding protein 5)
- BTD (biotinidase)
- TFDP1 (transcription factor Dp-1)
- CLTA (clathrin light chain A)
- ARID4B (AT-rich interaction domain 4B)
- CD84 (CD84 molecule)
- NPC1 (NPC intracellular cholesterol transporter 1)
- COL4A6 (collagen type IV alpha 6 chain)
- FGFR2 (fibroblast growth factor receptor 2)
- ARMC8 (armadillo repeat containing 8)
- ACTB (actin beta)
- CREBBP (CREB binding lysine acetyltransferase)
- EED (embryonic ectoderm development)
- CCNF (cyclin F)
- ATP5MJ (ATP synthase membrane subunit j)
- CNIH1 (cornichon family member 1)
- MYL9 (myosin light chain 9)
- CD47 (CD47 molecule)
- ETV3 (ETS variant transcription factor 3)
- DEPDC5 (DEP domain containing 5, GATOR1 subcomplex subunit)
- CCR10 (C-C motif chemokine receptor 10)
- CTNNA2 (catenin alpha 2)
- CR2 (complement C3d receptor 2)
- ACOT13 (acyl-CoA thioesterase 13)
- ZC2HC1C (zinc finger C2HC-type containing 1C)
- ANKLE2 (ankyrin repeat and LEM domain containing 2)
- CDKL5 (cyclin dependent kinase like 5)
- HSF1 (heat shock transcription factor 1)
- BDH2 (3-hydroxybutyrate dehydrogenase 2)
- C6orf47 (chromosome 6 open reading frame 47)
- IFNA2 (interferon alpha 2)
- HMGCS1 (3-hydroxy-3-methylglutaryl-CoA synthase 1)
- MVB12B (multivesicular body subunit 12B)
- GNPDA1 (glucosamine-6-phosphate deaminase 1)
- AAK1 (AP2 associated kinase 1)
- ANKRD36BP2 (ankyrin repeat domain 36B pseudogene 2)
- ALOX12B (arachidonate 12-lipoxygenase, 12R type)
- SDHB (succinate dehydrogenase complex iron sulfur subunit B)
- CCND3 (cyclin D3)
- GNAS (GNAS complex locus)
- CLDN7 (claudin 7)
- ANXA5 (annexin A5)
- GTF2A1 (general transcription factor IIA subunit 1)
- ELF5 (E74 like ETS transcription factor 5)
- GFI1B (growth factor independent 1B transcriptional repressor)
- CEACAM21 (CEA cell adhesion molecule 21)
- ASB1 (ankyrin repeat and SOCS box containing 1)
- TENT5A (terminal nucleotidyltransferase 5A)
- BMP1 (bone morphogenetic protein 1)
- ASF1A (anti-silencing function 1A histone chaperone)
- OXCT1 (3-oxoacid CoA-transferase 1)
- TNIP1 (TNFAIP3 interacting protein 1)
- BZW1 (basic leucine zipper and W2 domains 1)
- FIRRM (FIGNL1 interacting regulator of recombination and mitosis)
- PIP4K2B (phosphatidylinositol-5-phosphate 4-kinase type 2 beta)
- AHCYL2 (adenosylhomocysteinase like 2)
- EHD1 (EH domain containing 1)
- ADRA1A (adrenoceptor alpha 1A)
- CPNE1 (copine 1)
- CYP2D6 (cytochrome P450 family 2 subfamily D member 6 (gene/pseudogene))
- FERMT2 (FERM domain containing kindlin 2)
- ABLIM1 (actin binding LIM protein 1)
- PSME2 (proteasome activator subunit 2)
- PIN1 (peptidylprolyl cis/trans isomerase, NIMA-interacting 1)
- ALOX12 (arachidonate 12-lipoxygenase, 12S type)
- FXYD3 (FXYD domain containing ion transport regulator 3)
- TIMM17B (translocase of inner mitochondrial membrane 17B)
- FAM215A (family with sequence similarity 215 member A)
- GFRA2 (GDNF family receptor alpha 2)
- BUB1B (BUB1 mitotic checkpoint serine/threonine kinase B)
- HROB (homologous recombination factor with OB-fold)
- LDAH (lipid droplet associated hydrolase)
- RPN1 (ribophorin I)
- GDI2 (GDP dissociation inhibitor 2)
- FOXG1 (forkhead box G1)
- BPI (bactericidal permeability increasing protein)
- ATP4A (ATPase H+/K+ transporting subunit alpha)
- ARIH2 (ariadne RBR E3 ubiquitin protein ligase 2)
- DR1 (down-regulator of transcription 1)
- FAM149B1 (family with sequence similarity 149 member B1)
- GPR25 (G protein-coupled receptor 25)
- CHI3L1 (chitinase 3 like 1)
- DPP6 (dipeptidyl peptidase like 6)
- CCPG1 (cell cycle progression 1)
- GMIP (GEM interacting protein)
- SLC35F6 (solute carrier family 35 member F6)
